CPC013 SKB 24H-BRD-K74133369-10.0
Homo sapiens, Enrichr library LINCS L1000 Chem Pert

Set type: genes differentially expressed after treatment with a drug or compound
Resource: https://clue.io/

Up-regulated or higher (51):
ITGB3 FANCI GUCY1B1 C5 ZNF91 KIAA0753 H3C8 PRY RRP8 BABAM2 ERG VIPAS39 IFNA2 BRAP PMM2 ASGR1 ALDH6A1 ARTN KHDRBS3 CALM1 FBXL6 ABHD5 PRKAR1A GDI2 CCNF
EPN2 RNF34 PTK2B ADH5 NOL7 CCND1 RPP38 EDA TMEM50A BCR TUBB6 CCL25 B3GALT1 TP53BP2 GCAT NFX1 CAPRIN2 ABHD2 YJU2 GPATCH8 PRKAR1B KCNF1 KAT7 SEC61A2 SNTB2
DDX3X

Down-regulated or lower (62):
ABCF2, AKAP13, AKR1C3, ALDH7A1, ALDH9A1, ALDOA, ANKRA2, APOC1, ARSD, ATP2B3, ATP6V0A1, ATXN10, AURKA, BCLAF1, CDC14B, CLEC1B, COPE, COPS7B, COPS8, COX7A2, DDX28, ECPAS, EFCAB11, EPAS1, GAPDH,
GFAP, HMOX1, HNRNPA3, HTR2C, HTR3A, HUNK, HUS1, IFT81, IMPDH1, IQGAP1, ITCH, ITGA2B, ITGB5, ITPR1, KAT8, KRT19P2, LGALS8, LHCGR, LRFN4, MEAK7, MPZL1, NPHS1, NPHS2, NPRL3, NR4A3,
NRIP2, NRIP3, OTUB1, PCBD1, PLEKHH3, PMS2P1, PROM1, PTPRF, QKI, SHC1, TCF12, TESK1
